Organism: Homo sapiens
Source: Harmonizome dataset Tahoe Therapeutics Tahoe 100M Perturbation Atlas
Set type: drug perturbation
Association: gene-drug perturbation associations by differential expression of gene following drug perturbation
Measurement: gene expression by RNA-seq

Increased expression (100):
PDE4D, DST, TPT1, PDE10A, SPOCK1, RPS6, RPL35A, RPL31, PM20D1, RPLP1, FTL, RPS19, RPL37A, TBXT, P3H2, RPL37, EEF2, RPL11, CD55, GRAMD1B, COL5A2, RPL19, PRKN, TMSB10, HSP90AA1,
CDH11, RPL9, CDH13, HLA-B, PITPNC1, RPLP0, RPS27, NALF1, DPP10, LOC112694756, PSD3, SMOC1, RPL7A, ADARB2, NONO, DYNC1H1, HLA-A, RPL13A, B2M, RPL36A, RPL23, MAML3, RPS8, RPL26, RPS17,
ANTXR1, ACTG1, SPTBN1, COL8A1, CTSL, RPL36, RPLP2, VIM, HNRNPA2B1, RPS3, RACK1, CTIF, ITPK1, PTPRM, HNRNPA1, KYNU, RPL38, RPS13, RAB3B, RPS25, RPS4X, RPS24, RPL35, PDE3A, PDE7B,
RPL3, HSPA8, RPS14, MAP7, SH3KBP1, RPL27, RPH3AL, CALM1, CYP1B1, YBX3, SMYD3, MYH9, RPS21, DOCK4, EEF1G, PDLIM5, RPS12, MT2A, SRRM2, RPL12, IGF1R, LSAMP, NCOR2, RPL34, MAP4K4

Decreased expression (100):
GAPDH, HSPA5, NAMPT, HSP90B1, GBE1, TM4SF1, UBC, EFNA5, CXCL8, FN1, RTN4, ADAMTS6, ERO1A, CANX, SPAG9, SCD, BIRC6, GOLGA4, EIF4A1, PDIA3, OGA, MDM2, P4HB, KMT2C, USP34,
PTPN12, ABL2, KMT2E, ZNF292, JMJD1C, PDIA6, MCL1, P4HA1, ASH1L, TFPI2, FNDC3B, ATP13A3, RBPJ, SEMA3A, AKT3, GPRC5A, ELL2, SRGN, ITGB1, ZFC3H1, HSP90AB1, ARID4B, SBF2, SEC31A, TAF1D,
HELZ, PDIA4, NBAS, LMAN1, RAI1, AP3B1, DDX3Y, IGF2BP3, NF1, AVL9, NBEAL1, RABGEF1, TFPI, COG5, MON2, CNOT2, SLC2A3, SERPINB2, WDR45B, MAP4, PABPC1, RBM39, RASSF8, ATAD1, STARD4,
UBA6, MXI1, CEP170, VMP1, LIMCH1, TXNRD1, RAB1A, PUM2, CALU, BRWD3, DENND4A, USP53, BMERB1, AGFG1, POLR2A, RUNX1, MAP3K2, COPA, TENT5A, NEK7, TNPO1, ANXA5, LRRFIP1, NUP58, ANKRD28

Set: Oxaliplatin_NCI-H460
Oxaliplatin perturbation in NCI-H460 cell line (Tahoe Therapeutics)
